Organism: Homo sapiens
Source: Enrichr library LINCS L1000 Chem Pert
Set type: genes differentially expressed after treatment with a drug or compound
Resource: https://clue.io/

Up-regulated or higher (40):
ADCK2, ADRA1A, ADRB1, AHNAK, ALDH3A2, ATF2, BBS4, BCAN, CARHSP1, CBLB, CCR1, CD164, CD80, CDC14A, CYP2J2, DGAT1, DKK3, EFCAB11, EIF1AX, EPAS1, FFAR2, GH1, GPD2, GRK6, H2AX,
HUNK, IL16, IRF1, KERA, LIMK2, MACROH2A1, MSX1, NRIP3, PPFIBP2, SEC23A, TACR1, THAP9, WDR7, XBP1, ZNF646

Down-regulated or lower (28):
AKIRIN2-AS1 CNOT4 PAGR1 RAB11B ID2 CACNA1I ENPP1 ABCC6 ESRRA FAM149B1 ZNF10 B3GALT1 FPR2 ARHGAP25 CRYGC MEAK7 ASPN NCKAP1 CIZ1 MELK TMEM230 TADA3 GHRHR BUB1 ACSF2
RETREG2 KLK10 CDC14B

Gene set: CPC009 MCF7 6H-BRD-K74447990-10.0
